Nucleus Gene Module From Mouse Brain PMID20616000
Mus musculus, Enrichr library HDSigDB Mouse 2021

Study: PMID:20616000
Set type: gene signatures collected for Huntington's disease research
Resource: https://www.hdinhd.org/

Genes (619):
A4galt, Abca2, Abcb7, Abhd16a, Abi1, Acsl1, Acsl4, Actr2, Actr6, Acvr2a, Adam10, Adam28, Adam9, Adgre1, Agfg1, Amot, Ankrd17, Ankrd46, Ap1b1, Ap3d1, Ap3s1, Apobec2, App, Arf4, Arhgap21,
Arih1, Arl1, Arl5a, Armc1, Armcx2, Arpc2, Atad2b, Atf2, Atl2, Atp13a3, Atp6ap2, Atp6v1c1, Atp6v1d, Atp9a, Aup1, Azin1, Bach1, Bckdk, Bclaf1, Bmi1, Bnip1, Bnip3, Bnip3l, Bscl2, Btbd1,
Bzw1, C1d, Cacul1, Cacybp, Cadps, Capn7, Capns1, Caprin1, Capza2, Casp8ap2, Cbfa2t2, Ccdc88a, Ccng1, Ccnl2, Cct8, Cd164, Cd200, Cdadc1, Cdc42, Cdc50a, Cdc7, Cdc73, Cdh2, Cdk14, Cdk5r2,
Cdk8, Cebpz, Cggbp1, Chga, Chuk, Cinp, Cited2, Clcn3, Clic4, Clip4, Clk1, Clk4, Clock, Cltc, Clvs1, Cndp2, Cnot6l, Cntn1, Col9a2, Cops2, Coro1a, Cox7a1, Cpeb2, Crebrf, Cse1l,
Csk, Csnk1a1, Csnk1d, Cstf2, Cstf2t, Ctbp2, Ctcf, Cul3, Cyb5r4, Cyrib, Cyth1, Ddhd1, Ddx19a, Ddx5, Dek, Dhrs1, Dido1, Dld, Dlx2, Dnajb6, Dnajb9, Dnm1l, Dram2, Dync1i2, Dyrk1a,
Edem3, Eea1, Eef2k, Efnb2, Eid1, Eif1ax, Eif3a, Eif4a2, Eif4g2, Eif5, Elavl2, Ell2, Elovl2, Emc2, Emid1, Enkd1, Entpd5, Epha7, Eps15, Esf1, Evi5, Faah, Fabp5, Fam120a, Fam13b,
Fam76b, Fam8a1, Fam91a1, Fbxo3, Fbxo38, Fbxw11, Fbxw4, Fbxw7, Fermt2, Fgf12, Fgfr1op2, Fkbp1a, Fkbp1b, Fmr1, Fnbp4, Fndc3a, Foxj1, Fubp1, Fxr2, Fyttd1, Fzd8, G3bp2, G6pc3, Gabpa, Gabra3,
Gabrg1, Gad1, Gas2, Gdi2, Gdpd3, Gja1, Glrb, Gna13, Gnai1, Gne, Gng10, Gnpnat1, Golph3, Gpalpp1, Gphn, Gpm6b, Grin2c, Grsf1, Gtf2a1, Gtf2e2, Gucy1b1, Gys1, H2ac19, Hcn2, Hdac2,
Hdhd2, Herc4, Hmgcr, Hnrnpa2b1, Hnrnpa3, Hnrnpc, Hnrnpdl, Hnrnph1, Hnrnph2, Hnrnpk, Hnrnpr, Hnrnpu, Hsdl2, Hsp90aa1, Hspa8, Hspa9, Hspd1, Id2, Ifitm10, Ilf2, Imp3, Impa1, Impact, Ipo5, Ipo7,
Ipo8, Ireb2, Isca1, Ist1, Itfg1, Itm2b, Ivns1abp, Josd2, Kat2b, Kcnd2, Kctd12, Kif16b, Kif2a, Kif5b, Kifap3, Klhdc2, Klhl9, Kmt2e, Kpna3, Kpna4, Kras, Krr1, Lactb2, Lamp2, Lats2,
Lbr, Ldb1, Lgalsl2, Limk1, Lin7c, Lmo7, Lrrn1, Lsm14a, Ltc4s, Luc7l3, Ly6e, Lypla2, Mageh1, Man2c1, Map1lc3a, Mapk1, Marchf5, Marchf6, Masp2, Mat2b, Matk, Matn2, Matr3, Mbnl1, Mdm2,
Med12, Med12l, Med23, Mef2d, Mest, Mfge8, Mgat2, Mid2, Minpp1, Mlf2, Morf4l2, Mrap, Mrfap1, Mrpl50, Msl2, Mtch2, Mterf3, Mtif2, Mtmr9, Mtpn, Mvk, Mycbp2, Myo5a, Naa30, Nampt,
Nap1l1, Nap1l2, Napb, Nav1, Nbn, Ncoa6, Ndn, Ndufaf1, Ndufaf4, Ndufs1, Nedd4, Nfyb, Nhsl2, Nme1, Nptn, Nr1h4, Nrbp1, Nrsn1, Ntsr1, Nucks1, Nup62, Nxf1, Oga, Ogt, Osbpl11,
Osbpl1a, Oser1, Paip2, Parg, Pcbp1, Pcmt1, Pcyox1, Pdha1, Pdia3, Peli1, Pgf, Pgls, Pgrmc1, Phka2, Phlda3, Pip4p2, Pja1, Pkd2, Pkia, Pkp4, Pla2g4f, Plac8, Plagl1, Pld2, Plrg1,
Pls3, Pnn, Ppp2ca, Ppp3ca, Prepl, Prkce, Prkd3, Prnp, Prpf38b, Prpf39, Prpf4b, Prss23, Psip1, Psmc6, Psmd12, Psmd3, Ptbp2, Ptbp3, Pten, Ptges3, Ptn, Ptpro, Ptprz1, Rab11a, Rab18,
Rab1a, Rab2a, Rab5a, Rabgap1l, Rac1, Rad21, Ralgds, Ranbp9, Rap1a, Rap1gap, Rapgef4, Rars2, Rasa1, Rasgrf1, Rbbp6, Rbbp7, Rbbp9, Rbm18, Rbm25, Rbm39, Rcn1, Rcn2, Rdx, Rell1, Retreg1,
Rexo1, Rgs11, Rgs2, Rhob, Rhoq, Rida, Rnf103, Rnf11, Rnf141, Rnf220, Rnf5, Rnft1, Rpgr, Rpl3, Rpp25l, Rreb1, Rsrc2, Rtn4, Rufy3, Rundc3a, Ruvbl2, Rxrg, Sacm1l, Sapcd1, Sbf2,
Sc5d, Scaf8, Scg2, Scg3, Scn1a, Scoc, Scp2, Sec61a1, Sema6c, Serinc1, Serinc3, Sf3a3, Sf3b1, Sgta, Sh3bgrl, Shisa5, Sigmar1, Skp1, Slain1, Slbp, Slc23a2, Slc25a4, Slc30a5, Slc30a9, Slc33a1,
Slc38a2, Slc39a6, Slc4a7, Slc61a1, Slc6a1, Slc6a9, Slc71a2, Slc72a1, Slk, Slmap, Smarca2, Smarca5, Smim10l1, Smim7, Smndc1, Snap25, Snap91, Snx10, Snx14, Snx2, Sos2, Sowaha, Sowahc, Sox10, Sox2,
Sp3, Spast, Spcs2, Spg21, Spns1, Srsf1, Srsf10, Srsf11, Srsf2, Srsf3, Srsf5, Ssb, Ssr1, St6galnac5, St8sia4, Stam, Stip1, Stmn4, Stt3b, Stx7, Stxbp3, Sucla2, Syncrip, Syt3, Syt4,
Syt5, Tada1, Tank, Tardbp, Tax1bp1, Tbc1d15, Tbk1, Tbpl1, Tcea1, Tcerg1, Tcf12, Tcp1, Tdp2, Tfdp1, Tgs1, Thap4, Tiam1, Tlcd4, Tm9sf2, Tm9sf3, Tmco1, Tmed7, Tmem123, Tmem134, Tmem160,
Tmem234, Tmem245, Tmem59, Tmx2, Tnks2, Tnp1, Tnpo1, Tob1, Top2b, Tor1aip2, Trabd, Trak2, Trappc12, Trnt1, Trpm7, Tsc22d1, Tsen34, Tspan12, Tspan6, Tspyl4, Tssc4, Ttc3, Ttc33, Ttc7b, Tubgcp3,
Tug1, Txn2, Txnrd3, Uba2, Uba3, Ubac2, Ube2b, Ube2d3, Ube2e1, Ube2g1, Ube2n, Ube2v2, Ube3a, Ublcp1, Ubqln1, Ubqln2, Ubr3, Ubxn4, Ugcg, Ugp2, Ulk2, Uri1, Uso1, Usp1, Usp14,
Usp19, Usp33, Usp5, Usp9x, Vamp4, Vapa, Vbp1, Vdac2, Vmp1, Vopp1, Vps35, Vps4b, Vps72, Wbp1, Wdr77, Wdr82, Wnk2, Wrnip1, Wsb2, Xpo1, Xpo6, Xpot, Yju2, Yme1l1, Ythdc1,
Ythdf1, Ythdf3, Ywhag, Ywhaq, Yy1, Zcchc10, Zcchc7, Zfand6, Zfp36l1, Zfp37, Zfp62, Zfr, Zfx, Zfyve19, Zhx1, Zik1, Zmynd8, Znhit2, Zscan26
